Set: CPC006 A549 6H-ci 976-80.0
Species: Homo sapiens
Database: Enrichr library LINCS L1000 Chem Pert
Set type: genes differentially expressed after treatment with a drug or compound
Resource: https://clue.io/

Up-regulated or higher (109):
- CCL25 (C-C motif chemokine ligand 25)
- BCL10 (BCL10 immune signaling adaptor)
- ATPAF2 (ATP synthase mitochondrial F1 complex assembly factor 2)
- BCLAF1 (BCL2 associated transcription factor 1)
- SH3BP5 (SH3 domain binding protein 5)
- DBP (D-box binding PAR bZIP transcription factor)
- BMP15 (bone morphogenetic protein 15)
- ATP2B3 (ATPase plasma membrane Ca2+ transporting 3)
- XK (X-linked Kx blood group antigen, Kell and VPS13A binding protein)
- CD244 (CD244 molecule)
- ADH5 (alcohol dehydrogenase 5 (class III), chi polypeptide)
- DRD2 (dopamine receptor D2)
- CDH3 (cadherin 3)
- BEND5 (BEN domain containing 5)
- EPHA3 (EPH receptor A3)
- HOMER2 (homer scaffold protein 2)
- EZH2 (enhancer of zeste 2 polycomb repressive complex 2 subunit)
- PRCP (prolylcarboxypeptidase)
- CNPY2 (canopy FGF signaling regulator 2)
- ADA2 (adenosine deaminase 2)
- NPC1 (NPC intracellular cholesterol transporter 1)
- HMGN2 (high mobility group nucleosomal binding domain 2)
- ADCY2 (adenylate cyclase 2)
- CACNG5 (calcium voltage-gated channel auxiliary subunit gamma 5)
- EMC7 (ER membrane protein complex subunit 7)
- DYRK1B (dual specificity tyrosine phosphorylation regulated kinase 1B)
- HSD17B11 (hydroxysteroid 17-beta dehydrogenase 11)
- TRIM13 (tripartite motif containing 13)
- PKP3 (plakophilin 3)
- MPC2 (mitochondrial pyruvate carrier 2)
- DLEC1 (DLEC1 cilia and flagella associated protein)
- CEP76 (centrosomal protein 76)
- KCTD5 (potassium channel tetramerization domain containing 5)
- DCAF10 (DDB1 and CUL4 associated factor 10)
- PHKB (phosphorylase kinase regulatory subunit beta)
- APEH (acylaminoacyl-peptide hydrolase)
- TCERG1 (transcription elongation regulator 1)
- CHRNA9 (cholinergic receptor nicotinic alpha 9 subunit)
- HLF (HLF transcription factor, PAR bZIP family member)
- CENPS (centromere protein S)
- AKR1C2 (aldo-keto reductase family 1 member C2)
- ARHGAP25 (Rho GTPase activating protein 25)
- FGF5 (fibroblast growth factor 5)
- CASP10 (caspase 10)
- HNF4G (hepatocyte nuclear factor 4 gamma)
- ARID5A (AT-rich interaction domain 5A)
- MNAT1 (MNAT1 component of CDK activating kinase)
- HEMK1 (HemK methyltransferase 1, mitochondrial release factors N(5)-glutamine)
- CHMP1B (charged multivesicular body protein 1B)
- CYP3A43 (cytochrome P450 family 3 subfamily A member 43)
- APOE (apolipoprotein E)
- NOS3 (nitric oxide synthase 3)
- CROCC (ciliary rootlet coiled-coil, rootletin)
- BCKDK (branched chain keto acid dehydrogenase kinase)
- DYNC2LI1 (dynein cytoplasmic 2 light intermediate chain 1)
- UBQLN2 (ubiquilin 2)
- DR1 (down-regulator of transcription 1)
- DNMT3L (DNA methyltransferase 3 like)
- ATP6V0C (ATPase H+ transporting V0 subunit c)
- TBC1D1 (TBC1 domain family member 1)
- C5 (complement C5)
- ANP32A (acidic nuclear phosphoprotein 32 family member A)
- AP2S1 (adaptor related protein complex 2 subunit sigma 1)
- CFH (complement factor H)
- CNTN1 (contactin 1)
- GABRB3 (gamma-aminobutyric acid type A receptor subunit beta3)
- HDAC6 (histone deacetylase 6)
- C2CD5 (C2 calcium dependent domain containing 5)
- AURKA (aurora kinase A)
- JUN (Jun proto-oncogene, AP-1 transcription factor subunit)
- UBE2C (ubiquitin conjugating enzyme E2 C)
- FAIM (Fas apoptotic inhibitory molecule)
- C11orf71 (chromosome 11 open reading frame 71)
- GDI2 (GDP dissociation inhibitor 2)
- GRID2 (glutamate ionotropic receptor delta type subunit 2)
- CTBP2 (C-terminal binding protein 2)
- LAP3 (leucine aminopeptidase 3)
- IGFBP1 (insulin like growth factor binding protein 1)
- ADCYAP1 (adenylate cyclase activating polypeptide 1)
- CLDN7 (claudin 7)
- GAPDH (glyceraldehyde-3-phosphate dehydrogenase)
- BCL7A (BAF chromatin remodeling complex subunit BCL7A)
- COPZ2 (coat protein complex I subunit zeta 2)
- GZMA (granzyme A)
- IKBKB (inhibitor of nuclear factor kappa B kinase subunit beta)
- GREM2 (gremlin 2, DAN family BMP antagonist)
- HNRNPM (heterogeneous nuclear ribonucleoprotein M)
- MAIP1 (matrix AAA peptidase interacting protein 1)
- GPR22 (G protein-coupled receptor 22)
- IKBKE (inhibitor of nuclear factor kappa B kinase subunit epsilon)
- FBXL12 (F-box and leucine rich repeat protein 12)
- CCDC59 (coiled-coil domain containing 59)
- FOXRED2 (FAD dependent oxidoreductase domain containing 2)
- ARID1A (AT-rich interaction domain 1A)
- ASRGL1 (asparaginase and isoaspartyl peptidase 1)
- SNCA (synuclein alpha)
- MVB12B (multivesicular body subunit 12B)
- UTP14A (UTP14A small subunit processome component)
- SLC5A6 (solute carrier family 5 member 6)
- ARHGEF3 (Rho guanine nucleotide exchange factor 3)
- COL8A2 (collagen type VIII alpha 2 chain)
- FOXJ3 (forkhead box J3)
- ACTG1 (actin gamma 1)
- ATP5PO (ATP synthase peripheral stalk subunit OSCP)
- CHRNG (cholinergic receptor nicotinic gamma subunit)
- GULP1 (GULP PTB domain containing engulfment adaptor 1)
- GLP2R (glucagon like peptide 2 receptor)
- PRKAG2 (protein kinase AMP-activated non-catalytic subunit gamma 2)
- HEATR1 (HEAT repeat containing 1)

Down-regulated or lower (35):
LOX, NUDT21, CBX8, CYB561, MELK, BCKDHB, STAT3, AUP1, EED, ITIH4, IL16, IDUA, BCL6, ITGA2B, CDC16, AHCYL2, TUBB6, GRK3, GPLD1, NALF2, PPP1R7, COPB2, ARMH3, ATP8B4, IFT74,
ARF6, AP1S1, ACTL7A, BAD, ADAMTS2, AGGF1, COG7, ADRA1A, ZNHIT3, CPOX
